Organism: Homo sapiens
Source: Harmonizome dataset CMAP Signatures of Differentially Expressed Genes for Small Molecules
Set type: small molecule perturbation
Association: gene-small molecule associations by differential expression of gene following small molecule perturbation
Measurement: gene expression by microarray

Increased expression (97):
AAGAB, ACRV1, ADH1B, AIRE, ANGPTL2, ANKLE2, ARVCF, BMPR1B, BTN3A1, CACYBP, CADM1, CCDC28B, CD93, CFAP410, CHGA, CHRNE, CNOT9, COL10A1, COL21A1, COL4A3, COMMD4, COPG2IT1, CYTH4, EDA, EFNA5,
EGR4, FGG, FMOD, FOXN2, FSHB, GAS7, GJA4, GLRA2, GNA15, GNG3, GPATCH4, GPR21, GUK1, HLA-DOA, IFFO1, IL11, KIF13A, KRAS, LILRB3, LMOD1, LRRC17, LTBP4, LZTS1, MRPS18C, MST1L,
MT1M, MVD, MYH3, NELL2, NEURL1, NR4A1, NRG1, OR7C1, PAOX, PARP6, PCDHB3, PDLIM3, PHC3, PIGR, PIK3IP1, PLD1, POM121L9P, POU1F1, PPIL2, PRDM9, PROM1, RAB30, RASSF4, RBM12B, RPS3A,
RUNX1, SARDH, SCN11A, SEMA6A, SFI1, SLC16A3, SLC2A5, SLC4A4, SP2, SRPK3, TBCD, THSD4, TIAM2, TNFAIP2, TNFSF10, TPM2, TRD, VDAC3, ZHX3, ZNF155, ZNF224, ZNF500

Decreased expression (98):
ABCA3, ADAM23, ADAMTS3, ADGRF1, ADGRG6, AKR1B1, AMBRA1, APOLD1, ARHGEF38, ARRB2, ATAD5, AURKC, CASS4, CBLIF, CCP110, CD79A, CHM, CHMP6, CLDN14, CNN1, CWF19L1, CYP7B1, DCSTAMP, DMTN, DRC9,
DTX2, ELSPBP1, ERMAP, FAM50B, FOXA1, FRMD8, FRS3, GOLGA8B, HAMP, HDAC11, HIVEP3, HOOK1, HOXC4, HSPB6, IBA57, IPO8, IRF2BP1, JHY, KCTD3, KDM8, KIAA0319L, KLF3, LINC00597, MANBA, MED15,
MFHAS1, MICAL3, MICU1, MILR1, MINDY3, MTSS2, NDUFAF7, NEK11, OR2F1, PAK6, PAQR6, PARPBP, PCYT1A, PISD, PLA2G15, PLCD1, PLCG2, PRSS16, PTGS2, PTK6, RAB5B, RHOB, RHOBTB2, SCML1, SCUBE3,
SENP7, SERGEF, SERPINH1, SLC22A1, SLITRK5, SMARCAL1, SRD5A3, STAG3L4, STX1A, TAF5L, TBC1D8B, TBL1XR1, TGIF1, TLN1, TMEM131L, UBOX5, YOD1, YY2, ZCWPW1, ZNF358, ZNF551, ZNF747, ZXDB

Set: midecamycin-6745
